# RAN-27

Organism: Homo sapiens
Source: Enrichr library LINCS L1000 Chem Pert Consensus Sigs
Set type: genes differentially expressed after treatment with a drug or compound
Resource: https://maayanlab.cloud/sigcom-lincs/#/Download

Up-regulated or higher (245):
ABHD14A ACKR3 ACP5 ACTG2 ADA ADH1B AK4 AKIRIN1 ALB ALDOA AMDHD2 AQP9 ARHGEF3 ASPN ATP5F1D ATP5MC2 BAD BBX BCHE BMP6 BPGM BRD2 BSG C2 CCL13
CCL18 CCR2 CD44 CD55 CD86 CDC42 CDCA4 CDKN1C CDV3 CHIC2 CHST11 CILP CITED2 CLDN3 CLEC2B CLIC2 CLU CNN2 COL10A1 COL4A5 COL9A3 COXFA4L2 CPS1 CREB3L2 CRYBG3
CSRP1 CTNNB1 CTSL CUTA DAPK1 DDIT4 DEGS1 DIPK1A DLK1 DNASE2 DRAM1 DSE DUSP1 DUSP3 DUSP4 DUSP5 EBP EIF5A ENC1 ENTPD1 ERP29 ESD F2RL1 F5 FABP6
FAM13A FBN2 FBXO21 FCGR2B FCGR2C FDFT1 FGB FGF13 FGG FHL1 FHL2 FKBP11 FMO3 FOSL1 FZD2 GAL GANAB GAS1 GATA6 GDE1 GNPTAB GPR137B GPX4 GREM1 GTF2H4
GUK1 HERC5 HEXB HHEX HK2 HMGCS1 HPR HSD11B1 HSPA8 HTR2B ICAM1 IFI27 IFI6 IFITM1 IFITM3 IL15RA INSIG1 IRF4 ISG20 ISOC2 ITGB1BP1 ITPR1 KDM3A KLRK1 KRT18
KRT7 KYAT3 KYNU L1TD1 LBP LGALS4 LITAF MACROD1 MAF MAFB MAGEA1 MAGEA12 MAGEA3 MAGEA6 MBP MCOLN1 MCUB MEIS1 MFAP5 MICALL1 MKNK2 MLPH MMADHC MMD MMP12
MS4A4A MSL1 MTERF3 MXI1 MYCL MYLIP NBEA NFKBIA NOL3 NR2F6 NRBP1 NRIP1 NUCKS1 NUPR1 NVL OAS1 OAS2 OAT PAN2 PBX1 PCBP2 PDE10A PDGFRL PDIA3 PDK1
PFDN5 PGLS PHGDH PIM2 PLK2 POU2AF1 PRDX2 PRKCB PROM1 PRPS1 PTGIS R3HDM4 RAB20 RAB8B RAP1GAP RBP1 RBP4 RNASE1 RNASET2 RNF130 RNF167 RPL36 RSRC2 RTL8C RTN2
RYBP SDC2 SEMA4C SFXN3 SGPP1 SINHCAF SLC12A2 SLC16A1 SLC38A1 SLC38A2 SLPI SNX10 SPON2 STARD5 STC1 STUB1 STX1A STXBP2 TAC1 TCFL5 TDO2 TENT5C TF TFPI TFRC
TGFBI TLE5 TMEM45A TMEM87A TMT1A TNFRSF12A TNFRSF17 TPD52 TRAPPC3 TSC22D2 TUBB2A TXNIP TXNL4B UBE2E3 UBE2S VNN1 ZNF586 ZNF652 ZNF91 ZNHIT1

Down-regulated or lower (247):
ABCA8, ABCC4, ACADM, ACO2, ACOX1, ACTA2, ACTL6A, ADCY2, ADGRL2, ADGRL4, ADIRF, AGR2, AGT, AKAP9, ALDH1L1, ALOX5AP, ANGPT1, ANP32E, ANXA1, AOC1, APOBEC3B, AQP1, AQP3, AQP4, AREG,
ARHGDIB, ARMCX2, ATP11B, ATP1A2, ATP5MC1, AZU1, B4GALT5, BBOX1, C1S, CALCOCO2, CALML3, CAST, CAV2, CCL19, CD177, CD3D, CD69, CD93, CD96, CEACAM1, CEACAM6, CEACAM8, CHI3L2, CHMP4A, CHN1,
CKB, CKMT2, CLCA4, CLCN3, CLDN5, CLNS1A, CNN3, CNPY3, COL3A1, COL5A2, COL6A3, CORO1A, COX7A1, CRYAB, CSNK2A1, CSRP2, CST7, CTSG, CWH43, CX3CL1, CX3CR1, CYP26B1, CYTL1, DDX21, DDX42,
DEFA4, DEPP1, DGKD, DLC1, DLD, DNAJC9, DOCK9, DPP4, DZIP1, EHBP1, ELOVL5, EMP1, EMP2, FAM107A, FCGRT, FGFR3, FHOD3, G0S2, GALC, GAPDH, GFAP, GGH, GJA1, GPER1, GPX3,
HES1, HGD, HOXB2, HSPA1A, ID3, ID4, IDH3A, IGFBP4, IGFBP5, IPO5, ITGB2, ITM2A, JAG1, JAK1, JAM3, JMJD6, KIAA0232, KLK10, KRT13, KRT14, KRT15, KRT5, KRT6A, LAMP3, LCN2,
LDHB, LEPROTL1, LGALS3, LGALS8, LHFPL6, LMAN1, LPL, LTF, LUM, MALL, MAOB, MAP1A, MAPK1, MAPKAPK3, MAT2A, MGAM, MMP9, MRPS16, MSMB, MT1M, MT3, MYO6, NCAPD3, NDNF, NEFH,
NFATC4, NFE2L1, NINL, NME4, NOTCH3, NRCAM, NUP85, OLFML3, PACSIN2, PAM, PANK2, PEG10, PEX6, PFN2, PGD, PGGHG, PMM1, PMP2, POSTN, PTBP3, PTGDS, PTPRZ1, PTX3, RAB11A, RBBP8,
RCAN1, RHOBTB3, RNASE3, ROCK1, RPRD1A, RRS1, S100A10, S100A2, S100A8, S100A9, S100B, S100P, SCEL, SCPEP1, SCRG1, SEC23B, SEH1L, SERPINA3, SERPINB2, SERPINH1, SH3TC1, SLC14A1, SLC16A4, SLC26A2, SLC27A3,
SLC2A5, SLC4A4, SLC7A1, SMAD1, SOD2, SPARCL1, SPRR1B, SRGN, SRPX, STAB1, STAP1, STEAP1, TACSTD2, TAGLN, TCN1, TCTA, TFF1, TFPI2, TIE1, TIMP3, TIMP4, TMEM50A, TMPRSS11E, TMX4, TNC,
TNFRSF11B, TOP2A, TP63, TPD52L1, TRIM22, TSPAN12, TSPAN13, TSPAN7, TSPYL5, TTC39A, UBA6, UCHL1, UGT2B17, VCAM1, VPS28, VWF, WWTR1, YES1, YME1L1, YWHAH, ZIC1, ZNF185
